Organism: Homo sapiens
Source: DSigDB
Evidence: expression signature from Connectivity Map microarrays

Down in MCF7 cells (5):
- AXIN1 (axin 1)
- EEF1E1 (eukaryotic translation elongation factor 1 epsilon 1)
- LOC101060521
- POLR3E (RNA polymerase III subunit E)
- RCC1 (regulator of chromosome condensation 1)

Up in MCF7 cells (104):
- ACTB (actin beta)
- ANAPC5 (anaphase promoting complex subunit 5)
- ANKFY1 (ankyrin repeat and FYVE domain containing 1)
- APP (amyloid beta precursor protein)
- ARF1 (ARF GTPase 1)
- ARPC4 (actin related protein 2/3 complex subunit 4)
- ATP6V1A (ATPase H+ transporting V1 subunit A)
- BRIP1 (BRCA1 interacting DNA helicase 1)
- BTG2 (BTG anti-proliferation factor 2)
- BUB1 (BUB1 mitotic checkpoint serine/threonine kinase)
- C6orf62 (chromosome 6 open reading frame 62)
- CAPN7 (calpain 7)
- CAPRIN1 (cell cycle associated protein 1)
- CCNG2 (cyclin G2)
- CD24 (CD24 molecule)
- CD46 (CD46 molecule)
- CDH1 (cadherin 1)
- CDKN1A (cyclin dependent kinase inhibitor 1A)
- CDV3 (CDV3 homolog)
- CLDN3 (claudin 3)
- CRK (CRK proto-oncogene, adaptor protein)
- DAZAP2 (DAZ associated protein 2)
- DBNDD1 (dysbindin domain containing 1)
- DHX9 (DExH-box helicase 9)
- DLG1 (discs large MAGUK scaffold protein 1)
- EIF5A (eukaryotic translation initiation factor 5A)
- ENO1 (enolase 1)
- EPRS1 (glutamyl-prolyl-tRNA synthetase 1)
- ERG28 (ergosterol biosynthesis 28 homolog)
- ERLIN1 (ER lipid raft associated 1)
- EXOC5 (exocyst complex component 5)
- FAS (Fas cell surface death receptor)
- FH (fumarate hydratase)
- FUS (FUS DNA/RNA binding protein)
- GDF15 (growth differentiation factor 15)
- GDI2 (GDP dissociation inhibitor 2)
- GLE1 (GLE1 RNA export mediator)
- GNS (glucosamine (N-acetyl)-6-sulfatase)
- GPR87 (G protein-coupled receptor 87)
- GTF2I (general transcription factor IIi)
- GULP1 (GULP PTB domain containing engulfment adaptor 1)
- HSPA4 (heat shock protein family A (Hsp70) member 4)
- ITCH (itchy E3 ubiquitin protein ligase)
- KDELR3 (KDEL endoplasmic reticulum protein retention receptor 3)
- KIF22 (kinesin family member 22)
- LAMP1 (lysosome associated membrane protein 1)
- LDLR (low density lipoprotein receptor)
- LOC100996724
- LOC100996761
- MCM4 (minichromosome maintenance complex component 4)
- MDM2 (MDM2 proto-oncogene)
- MIR3620 (microRNA 3620)
- MIR4680 (microRNA 4680)
- MIR4745 (microRNA 4745)
- NAPA (NSF attachment protein alpha)
- NOTCH2 (notch receptor 2)
- NPRL3 (NPR3 like, GATOR1 complex subunit)
- PAPOLA (poly(A) polymerase alpha)
- PDCD4 (programmed cell death 4)
- PDE4DIP (phosphodiesterase 4D interacting protein)
- PERP (p53 apoptosis effector related to PMP22)
- PICALM (phosphatidylinositol binding clathrin assembly protein)
- PKP3 (plakophilin 3)
- PLEC (plectin)
- PLPBP (pyridoxal phosphate binding protein)
- POLR2E (RNA polymerase II, I and III subunit E)
- PPP4R3A (protein phosphatase 4 regulatory subunit 3A)
- PRKAB1 (protein kinase AMP-activated non-catalytic subunit beta 1)
- PRUNE1 (prune exopolyphosphatase 1)
- PSEN1 (presenilin 1)
- PTBP1 (polypyrimidine tract binding protein 1)
- RAB5A (RAB5A, member RAS oncogene family)
- RAB5C (RAB5C, member RAS oncogene family)
- RALB (RAS like proto-oncogene B)
- RNFT1 (ring finger protein, transmembrane 1)
- RRM1 (ribonucleotide reductase catalytic subunit M1)
- RRN3P1 (RRN3 pseudogene 1)
- SCAMP1 (secretory carrier membrane protein 1)
- SDHC (succinate dehydrogenase complex subunit C)
- SEC23A (SEC23 homolog A, COPII component)
- SEMA3C (semaphorin 3C)
- SESN1 (sestrin 1)
- SPTLC1 (serine palmitoyltransferase long chain base subunit 1)
- SRPRA (SRP receptor subunit alpha)
- STIP1 (stress induced phosphoprotein 1)
- TAF15 (TATA-box binding protein associated factor 15)
- TBC1D3P1-DHX40P1 (TBC1D3P1-DHX40P1 readthrough, transcribed pseudogene)
- TCAF1 (TRPM8 channel associated factor 1)
- TFAP2C (transcription factor AP-2 gamma)
- TMED2 (transmembrane p24 trafficking protein 2)
- TMEM230 (transmembrane protein 230)
- TNFRSF10B (TNF receptor superfamily member 10b)
- TUBB2A (tubulin beta 2A class IIa)
- TUBB2B (tubulin beta 2B class IIb)
- TUG1 (taurine up-regulated 1)
- TXNIP (thioredoxin interacting protein)
- USP34 (ubiquitin specific peptidase 34)
- VAMP3 (vesicle associated membrane protein 3)
- WDR1 (WD repeat domain 1)
- XPO7 (exportin 7)
- YIPF5 (Yip1 domain family member 5)
- YWHAE (tyrosine 3-monooxygenase/tryptophan 5-monooxygenase activation protein epsilon)
- YWHAZ (tyrosine 3-monooxygenase/tryptophan 5-monooxygenase activation protein zeta)
- ZMAT3 (zinc finger matrin-type 3)

Down in PC3 cells (4):
- LOC101060521
- EIF5A (eukaryotic translation initiation factor 5A)
- POLR3E (RNA polymerase III subunit E)
- ENO1 (enolase 1)

Up in PC3 cells (3):
PPP3R1, LMNB1, CTSZ

Compound: AG-028671
